Mouse liver 6 months vs 22 months GSE3129 aging:333
Mus musculus, Enrichr library Aging Perturbations from GEO

Study: GSE3129
Set type: genes differentially expressed between older and younger samples
Resource: http://www.ncbi.nlm.nih.gov/geo/

Up-regulated or higher (326):
Aamp, Acaa1a, Acly, Acsl5, Actg1, Actr3, Adh1, Agxt, Ahsg, Akr1c6, Alad, Alb, Aldh2, Ambp, Anapc5, Ang, Apcs, Apoa1, Apoa4, Apoa5, Apob, Apoc2, Apof, Apoh, Apom,
App, Arf1, Arf5, Arfgap2, Arhgdia, Arl5a, Arpc4, Asgr1, Atf5, Atp1a1, Atp5f1a, Atp6v0b, Atp6v1g1, Azgp1, B2m, Brk1, Bsg, Btf3, Btg2, C1qa, C3, C4bp, Ccl9, Cct5, Cct7,
Cd63, Cd74, Cd81, Cdh2, Cdo1, Cebpa, Cebpb, Cfh, Cfhr4, Cfi, Cfl1, Clec4f, Cltc, Clu, Cnn3, Cog6, Col18a1, Cp, Ctnnb1, Ctsa, Ctsd, Ctsh, Ctsl, Ctss, Ctsz,
Cpn1, Cyp2a5, Cyp2c70, Cyp7b1, Dcn, Dhcr7, Dynll1, Echs1, Eef1a1, Eef2, Eif2s3y, Eif4a2, Elob, Enpp2, Etfa, Ethe1, F10, F11r, F12, F2, Fabp5, Fads1, Fasn, Fdps, Fga,
Fgb, Fgg, Fkbp8, Flot1, Foxa3, Furin, Gabarap, Gc, Glmp, Glrx3, Gm10845, Gm11353, Gm11847, Gm15772, GM19491, GM19558, Gm2a, Gm6570, Gnai3, Gnmt, Gnpnat1, Gpi1, Grina, Gstt1, H1f2,
H2-Aa, H2-D1, H2-K1, H2-K2, H2-L, H2-Q2, H2-Q7, H2-Q8, H2-T22, H3f3a, H6pd, Hc, Hebp1, Hgfac, Hint1, Hk1, Hmgcs1, Hmgn1, Hp, Hpn, Hpx, Hspa5, Hspa8, Hspa9, Id2,
Idh1, Idi1, Ier2, Ifi27, Igfbp2, Igkc, Igkv6-23, Iigp1, Itih1, Itih2, Itih3, Itih4, Kdelr1, Kng1, Krt18, Krt8, Laptm4a, Lmna, LOC100504882, Lrg1, Lrp1, Lsr, Lss, Ly6a, Ly6e,
Lyz2, Maged1, Manf, Gck, MARC2, Mbl2, Mgst1, Mia2, Mogs, Morf4l1, Morf4l2, Mrfap1, Mrps34, Msmo1, Mst1, Psap, Mtch2, Mug1, Ndfip1, Ndufc1, Npc2, Npm1, Nr2f6, Hrg, Nrp1,
Orm1, Orm2, P2rx4, P4hb, Pcbd1, Pcbp2, Pcyox1, Pcyt2, Pdia4, Pisd, Plg, Plk3, Pltp, Rbp4, Ppia, Ppib, Prdx4, Prdx5, Proc, Prtn3, Psd, Psma4, Psmb10, Pter, Ptma,
Pxmp2, Pzp2, Qdpr, Rab5c, Rabac1, Rack1, Rbm3, Rbp1, Rela, Retsat, Rnase4, Rnaset2a, Rnf167, Rpl10, Rpl10a, Rpl13, Rpl19, Rpl21, Rpl22l1, Rpl27a, Rpl27a-ps4, Rpl28, Rpl3, Rpl36, Rpl37,
Rpl37a, Rpl5, Rpl7, Rpl7a, Rpl8, Rplp0, Rplp1, Rps10, Rps15a, Rps16-ps2, Rps18-ps6, Rps19, Rps24, Rps27a, Rps27rt, Rps3, Rps3a1, Rps4x, Rps6, Rpsa-ps10, Rrbp1, Rsrp1, Sc5d, Scarb1, Scd2,
Selenbp1, Selenof, Sem1, Sephs2, Serpina10, Serpina12, Serpina1b, Serpina3g, Serpina3m, Serpina6, Serpind1, Serpinf2, Spp1, Sh3bgrl, Shisa5, Sigmar1, Slc25a39, Slc39a7, Snd1, Sod1, Sptssa, Sqle, Srsf9, St3gal4, Stard10,
Stbd1, Surf4, Tff3, Tfr2, Timm13, Tle5, Tmem14c, Tmem176a, Tmem176b, Tmem97, Tmsb4x, Tpi1, Tpt1, Tspan4, Tspo, Tst, Tuba1b, Tuba1c, Tubb5, Ubc, Ugdh, Uqcr11, Vkorc1, Vtn, Xbp1,
Zfp36l1

Down-regulated or lower (274):
2510002D24Rik, Aadac, Abcb4, Abcd3, Abcg2, Acaa1b, Acaa2, Aco2, Acsl1, Adam5, Adh5, Adipor2, Ahcy, Ahcyl1, Akirin2, Akr1a1, Akr1c13, Alas2, Aldh1a1, Aldh1a7, Aldh3a2, Aldh7a1, Aldh9a1, Aldob, Aox1,
Apoa2, Apoc4, Arg1, Arglu1, Tat, Atg5, Atp5f1c, Atp5f1e, Atp5pf, Atp5po, Bhmt, Bkgd, C8g, C9, Ca3, Calm1, Cd1d1, Ceacam1, Ces2g, Ces3a, Cfhr1, Chchd10, Chpt1, Cideb, Cmbl,
Copb2, Cox6a1, Cox7a2, Cox7b, Cox7c, Cpne3, Cpt1a, Cpt2, Creb3l1, Creg1, Cryl1, Cryz, Scp2, Cyb5a, Cyb5r3, Cyc1, Cyp2a12, Cyp2b10, Cyp2c38, Cyp2c39, Cyp2c50, Cyp2d10, Cyp2d12, Cyp2d26, Cyp2e1,
Cyp2f2, Cyp3a11, Cyp3a16, Cyp3a25, Cyp4a10, Cyp4a14, Cyp4v3, Cyp8b1, Dbi, Ddt, Dmgdh, Dpy30, Ech1, Eci1, Eci2, Elovl5, Eno1b, Ephx1, Ephx2, Epn1, Esd, Fabp2, Fam107b, Fbp1, Fh1,
Flii, Fmc1, Fmo1, Fth1, Ftl1-ps2, Fxyd1, G6pc1, Gapdh, Gcdh, Gclc, Ghr, Gjb2, Gk, Glo1, Gm10221, Gm9222, Gnas, Gpam, Gpd1, Gpr12, Gsk3a, Gsta2, Gsta3, Gstz1, H2-Q10,
H2bc4, Hal, Hamp, Hba-a1, Hba-a2, Hbb-b1, Hbb-b2, Hcn2, Hdgf, Hdlbp, Hibadh, Hmgcl, Hmgcs2, Hsd11b1, Hsd17b10, Hsd17b11, Hsd17b12, Hsd17b4, Hsd3b7, Ift88, Igf1, Immt, Inmt, Inpp4a, Isoc1,
Itm2b, Bri3, Jtb, Jund, Keg1, Lactb2, Lamp1, Ldha, Lgals9, Lipa, Lonp2, Ltbr, Ly6c1, Marchf6, Med22, Mt1, Mt2, Mug3-ps, Mup3, Mup4, Mup5, Mup7, Mxd4, Nat8f1, Ndrg2,
Ndufa3, Ndufa7, Ndufb5, Ndufs5, Nipsnap1, Nkiras1, Nomo1, Nop10, Nr1i3, Oaz1-ps, Otc, Pah, Pcdha12, Pcid2, Pck1, Pemt, Pex11a, Pgk1, Pgrmc1, Pigr, Plin2, Plpp3, Pnkd, Ppara, Prkacb,
Psen2, Psma6, Psmd1, Ptms, Pttg1ip, Rac1, Rae1, Rarres2, Rdh7, Reep6, Rnasek, Rnf10, Rpl23a, Rpl34, Rps26, S100a10, Saa2, Saa3, Sardh, Sbds, Scd1, Sdhb, Sdhd, Sec14l2, Sec61b,
Serpina1a, Sft2d1, Sfxn1, Slc10a1, Slc22a1, Slc22a28, Slc25a15, Mup1, Slc25a20, Slc25a25, Slc26a1, Slc31a1, Slc35b1, Slc35d1, Slc37a4, Slc38a4, Snx3, Snx9, Sprr1b, Sprr2j-ps, Srebf1, Suclg2, Me1, Tdo2, Tfpi2,
Thrsp, Tlcd4, Tmem205, Top1, Tpp1, Ttr, Txn1, Ubb, Ugt1a10, Ugt2b34, Ugt2b5, Uox, Upp2, Uqcr10, Uqcrb, Uqcrc2, Uqcrq, Wbp1l, Wdr5, Wfdc21, Xpr1, Ybx1, Zc3h3, Zwint
